# valspodar

Organism: Homo sapiens
Source: Harmonizome dataset LINCS L1000 CMAP Chemical Perturbation Consensus Signatures
Set type: small molecule perturbation
Association: gene-small molecule associations by differential expression of gene following small molecule perturbation
Measurement: gene expression by L1000 assay

Increased expression (7):
- E2F2 (E2F transcription factor 2)
- TBX2 (T-box transcription factor 2)
- PCK2 (phosphoenolpyruvate carboxykinase 2, mitochondrial)
- ABCA12 (ATP binding cassette subfamily A member 12)
- STAP2 (signal transducing adaptor family member 2)
- IDE (insulin degrading enzyme)
- ST3GAL5 (ST3 beta-galactoside alpha-2,3-sialyltransferase 5)

Decreased expression (2):
SIRT3 ID4
